CPC004 PC3 6H-sb 216641 hydrochloride-10.0
Homo sapiens, Enrichr library LINCS L1000 Chem Pert

Set type: genes differentially expressed after treatment with a drug or compound
Resource: https://clue.io/

Up-regulated or higher (14):
ADH5 ARHGEF7 ASRGL1 ATG12 B9D2 CDH3 CROCC GOLGB1 JUN NFX1 P2RY2 SLC27A3 SNCA TRIM13

Down-regulated or lower (21):
ABCC6, ARSD, ASF1A, C3, COPS8, DYRK2, EML3, GABPB1, GUF1, H2BC8, ITIH4, KHDRBS3, LAMB4, LMX1B, PSORS1C2, RFC2, SYNRG, UBE2L6, ZNF783, ZNHIT2, ZNHIT6
